# BRD-K08109215_I-BET_HT29_24_h_0.04_um

Organism: Homo sapiens
Source: Harmonizome dataset LINCS L1000 CMAP Signatures of Differentially Expressed Genes for Small Molecules
Set type: small molecule perturbation
Association: gene-small molecule associations by differential expression of gene following small molecule perturbation
Measurement: gene expression by L1000 assay

Increased expression (26):
- CD59 (CD59 molecule (CD59 blood group))
- UCP2 (uncoupling protein 2)
- NPIPB3 (nuclear pore complex interacting protein family member B3)
- ETV1 (ETS variant transcription factor 1)
- ITGA6 (integrin subunit alpha 6)
- PKM (pyruvate kinase M1/2)
- SERPINI1 (serpin family I member 1)
- BMP2 (bone morphogenetic protein 2)
- FABP7 (fatty acid binding protein 7)
- KRT19 (keratin 19)
- ACKR3 (atypical chemokine receptor 3)
- TCF4 (transcription factor 4)
- SQSTM1 (sequestosome 1)
- EXOSC4 (exosome component 4)
- FAM3C (FAM3 metabolism regulating signaling molecule C)
- CADM1 (cell adhesion molecule 1)
- RHOBTB3 (Rho related BTB domain containing 3)
- RPS4Y1 (ribosomal protein S4 Y-linked 1)
- GPC3 (glypican 3)
- GPNMB (glycoprotein nmb)
- SPTSSA (serine palmitoyltransferase small subunit A)
- CD36 (CD36 molecule (CD36 blood group))
- GNAI1 (G protein subunit alpha i1)
- 1060P11.3
- SELENOP (selenoprotein P)
- TPD52L1 (TPD52 like 1)

Decreased expression (35):
TUBB2A, NME4, HLA-DQB1, TNS1, EVI2B, PTGER3, TMC5, GABRP, CYP1B1, SULF1, THBS1, VCAN, C3, IFITM1, XIST, SOCS2, ALDH7A1, AREG, PXMP2, COL5A1, EREG, HLA-DRA, NIBAN1, RGS10, TIMP1,
SYT1, KRT23, MAPT, STEAP1, SOX11, DNAJC12, TIMM9, MTA1, JADE2, CD74
